Organism: Rattus norvegicus
Source: Enrichr library DrugMatrix
Set type: genes differentially expressed in rat or human cells and tissues after a compound
Resource: https://ntp.niehs.nih.gov/drugmatrix/

Up-regulated or higher (291):
Gpihbp1, Scn1b, Ikzf5, Cmbl, Rpl10, Ephx2, Kpna3, Araf, Atp1a2, Cpt1b, Slc48a1, Tmod4, Cox8b, Acaa2, Ampd1, Eif3a, Gstp1, Npm1, Fabp2, Tcp1, Hadhb, Abra, Il15, Cbfb, Psmd3,
Ctsf, Hadh, Cops4, Plekhf1, Klf15, Actr10, Ipo13, Mrpl16, Apoo, Ddit4l, Kgd4, Tnni2, Tcp11l2, Eci3, Slc2a4, Clk4, Txndc15, Tpt1, Oser1, Klhl41, Nploc4, Wbp1l, Phospho1, Ttc1, Txnip,
Sdhb, Ubr4, Pde4dip, Sorbs1, Mgll, Use1, Rps19, Atp5mc2, Cebpd, Rnf139, Ppm1a, Actn3, Pfkfb1, Nol3, Per1, Gpcpd1, Acads, Creg1, Depp1, Atosa, Tmt1a, Bola1, Brd2, Ppm1b, Ankrd9,
Etf1, Mlycd, Cul3, Acox1, Enc1, Herpud1, Psmd12, Sert1, Acsl1, Ugp2, Atp1b1, Myot, Gsta2, Psmc5, Crot, Tob2, Pnrc1, Abcf2, Obscn, Cops2, Crat, Pnpla2, Selenow, Mybpc1, Slc4a1ap,
Eif2s1, Prap1, Pdk2, C1qbp, Adamtsl4, C13h1orf115, Psme4, Psmd2, Slc38a2, Tbx1, Etfb, Smad5, Nr1d2, Nomo1, Auh, Vezt, Cox7b, Phlda3, Uqcrc2, Pik3ip1, Gyg1, Tmem38a, Nrbp2, S100g, Pfkm,
Got2, Ece1, Ypel3, Arrdc2, Actn2, Rere, Hmga2, Fxr2, Kmt2b, Chchd3, Idh3g, Mrpl41, Atp5f1a, Tst, Bckdk, Fam107a, Pdlim3, Nnt, Ppp1cb, Plpp7, Mknk1, Pdk4, Tmem65, Echs1, Lias,
Fbxo6, Slc12a2, Cdk11bl1, Zfp598, Mss51, Dgat2, Aldh6a1, Mrpl43, Vps36, Klhdc3, Zfp541, Oxa1l, Lamtor2, Mcee, Sptbn1, Uckl1, Coq10a, Cdh17, Ezh1, Myl11, Mtm1, Emc3, Plec, Psma6, Retreg1,
Timp4, Plcg1, Prdx1, Psmc1, Fabp4, Acadvl, Tcea3, Tsc22d3, Pde4b, Pacsin3, Clpx, Rpl23, Fgl2, Osgin1, Cdkn1a, Exosc5, Eif4ebp1, Maf1, RGD1561181, Rab21, Psmc2, Mylk2, Cyp4b1, Usp2, Fkbp5,
Tspan8, Cd36, Pmpca, Cs, Glul, Rpl6, Creld1, Mccc1, Dnajc3, Rmnd5a, Fez2, Ube2b, Nudt7, Ndufa5, Cyp3a9, Psmd11, LOC100910973, Psmb7, Chmp5, Ctsd, Cd320, Sar1b, Nob1, Txlnb, Eif5b-ps1,
Cnppd1, Tmem82, Decr1, St3gal6, Golga4, Acadl, Dnaja2, Acat1, Acadm, Glod5, Rnaset2, Zc3h15-ps3, Mrpl9, Adhfe1, R3hdm1, Hibadh, Psma5, LOC494529, Akr7a3, Abtb1, Col4a1, Rpp14, Bri3, Plpbp, Hectd1,
Srsf5, Sesn1, Slc25a33, Bag2, Slc25a25, Trim63, Fabp1, Hrc, Me3, Vdac2, Fzd5, Ybx3, Nudt4, Fth1, Acsl4, Nap1l1, Rab12, Klf9, Tor1aip1, Ppp1r3c, Cpt2, Chac1, Ipo7, Zfp36, Vamp5,
Mybpc2, Rps15, Csde1, Sult1a1, Tns1, Acta1, Ivd, Ptp4a3, Psmd4, Gnpat, Ubl3, Selenbp1, Cavin3, Echdc2, Marchf6, Ucp3

Down-regulated or lower (308):
Acta2, Agl, Ahdc1, Akr1a1, Akr1b1, Akt1, Alkbh3, Amfr, Anapc5, Ankrd10, Anxa1, Anxa5, Aoc3, Apln, Apoe, Arf4, Arhgef7, Arid2, Arl6ip5, Atp1b3, Atp5f1c, Atp5f1d, Atp5mc1, Atp5mc3, Atp5mf,
Atp5po, Atp6v1a, Bin1, Bmal1, Bola3, Btbd1, Bzw1, C1qa, C1qc, Ca3, Cacna2d1, Cacng1, Calm2, Calm3, Camk2b, Casq1, Casq2, Cav1, Cav3, Cavin1, Ccdc80, Cd48, Cd74, Cdh13, Cdkn1c,
Cfl1, Chordc1, Clu, Cnn3, Coa5, Col14a1, Col1a1, Col5a1, Col5a3, Col6a1, Col6a3, Cops9, Cox14, Cryab, Csrp3, Cxcl12, Cxxc5, Cycs, Dcn, Degs1, Dffa, Dhrs7c, Dlat, Dnajc15, Dscc1,
Dstn, Dus1l, Dynll1, Dyrk2, Eef1b2, Eef1g, Egln1, Ehd2, Eif5, Eln, Fam174a, Fam98a, Fbxo9, Fbxw5, Fcna, Fem1b, Fhl1, Fitm1, Flna, Fos, G0s2, Gadd45gip1, Gamt, Glycam1, Gnb1,
Gpc1, Guk1, Hacd1, Hhatl, Hmgn1, Hmgn3, Hnrnpk, Hopx, Hspa5, Hspb6, Hspb8, Hspe1, Htra1, Igfbp5, Iqsec2, Isca1, Itga7, Itgb1bp2, Itm2c, Itpa, Kat2b, Kiaa1191, Klc1, Klhl5, Pnp,
Kmt5a, Kmt5c, Lage3, Lamtor1, Ldb3, Ldha, Ldhal1, Lgals1, Lmcd1, LOC100125365, LOC685548, LOC685883, Lsp1, Ltbp4, Lyz2, Macrod1, Mapk6, Marcks, Mbd3, Mdh1, Mfap5, Mfge8, Mgp, Micos10, Mpc1,
Mrfap1, Mrpl17, Mrpl18, Mrpl27, Mrpl42, Mrpl45, Mrps16, Mrps30, Mrps7, Mtch2, Mustn1, Myadm, Mybph, Myl3, Nap1l4, Ndufa3, Ndufb10, Ndufb5, Ndufb7, Ndufb8, Ndufs7, Ndufv2, Nedd8, Nexn, Nid2,
Nme2, Nnat, Npc2, Nrep, Ntmt1, Ola1, Ostf1, Pccb, Pcolce, Pdlim1, Pecr, Pfdn1, Pgam1, Pgk1, Pgp, Plekhb2, Pmp22, Popdc2, Postn, Ppa1, Ppp2cb, Ppp3r1, Prxl2b, Ptpn11, Puf60,
Pxdn, Rab11fip5, Raly, Rarres2, Rbm8a, Rcn3, RGD1565157, Rgs5, Rhoc, Rnase4, Rnf7, Rnpep, Rpl39, Rps10, Rps11, Rps17, Rps6kb1, Rpsa, Rrad, Rraga, RT1-Da, Rtl8a, S100a16, S100a4, Sdhd,
Selenof, Septin2, Serbp1, Serf2, Serpinh1, Sh2b1, Sh3bgr, Sike1, Slc16a3, Slc25a3, Slc25a4, Slc37a4, Smap2, Smarcd3, Smpd1, Smtnl2, Sncg, Snrnp27, Snrpb, Snw1, Snx3, Snx5, Sparc, Spcs3, Spop,
Ssr2, Stac3, Stat3, Stbd1, Stmn1, Sub1, Tagln, Tagln2, Taldo1, Tbca, Tceal9, Tfrc, Thap4, Tigar, Timm10, Timm17a, Timm23, Timp2, Tjap1, Tmed7, Tmed9, Tmem109, Tmem11, Tmem126a, Tmem134,
Tmem263, Tmem50b, Tmod1, Tnfrsf12a, Tpm1, Tpm2, Tpm4, Tppp3, Trak1, Trim35, Trim72, Tsc22d4, Tsen34, Tspan3, Tuba1b, Tubb4b, Tubb5, Txn1, Uba2, Ube2f, Uqcc2, Uqcrh, Uso1, Vash2, Vdac3,
Vim, Wdr1, Wdr83os, Wsb2, Xirp1, Zeb1, Zfp36l1, Zmat2

Set: Rosiglitazone-1800 mg/kg in Corn Oil-Rat-Skeletal muscle-3d
